Silenced gene: CXXC1
Species: Homo sapiens
Database: CM4AI KOLF21J CRISPRi Gene Perturbation Atlas, Harmonizome

Up-regulated genes (237):
ABCA4, ABCB6, ACHE, ACKR1, ACSL6, ACSM1, AKR7L, ALLC, ALX4, AMH, AMN, ANGPTL6, ANKRD55, ANXA1, APLN, APOBEC3A, AQP4, ARHGAP30, ASB9, AZGP1, BMP8B, BRDT, BRINP3, BTC, BTNL3,
C20orf204, C3orf62, C7orf78, CACTIN, CALR, CATSPER2, CCDC197, CCN3, CD22, CD34, CDCA4, CDH19, CDKN2A, CDR2, CELA2B, CERS3, CH25H, CHD4, CHRFAM7A, CLEC19A, CLEC4C, CMTM6, COL1A1, CORO1B, COX8C,
CPA6, CPO, CRIPTO, CRTAM, CRYGA, DARS2, DDTL, DIP2A, DNAI7, DNAJC22, DRD3, DUSP7, DYDC1, EDN3, EPN3, EPPIN, ETV3L, EZHIP, FABP1, FAM177B, FAU, FBXO47, FGF10, FGF7, FGFBP1,
GEMIN2, GH2, GLT6D1, GOLGA6A, GPAT3, GPR150, GPR75, GREP1, GRP, H1-1, HHIPL2, HIGD1C, HORMAD1, HSD11B1, HSPA1L, HSPB7, HSPB9, HTD2, HTR1E, IGF2BP2, IL2RB, IL40, IMPG2, IRF5, ITGB3,
KCNJ15, KLF2, KLK7, KRT86, LAMB3, LCN8, LGALS12, LIPC, LKAAEAR1, LOC124901449, LOC124906892, LOX, LRRC15, LRRC24, LRRC63, LY6K, MAB21L2, MAGIX, MAMDC4, MED18, MED28, MELK, MISP, MLC1, MOV10L1,
MRPL33, MS4A12, MSX2, MTMR11, MTTP, MYO7B, MYOF, MYOM2, NAA11, NABP2, NCF1, NDUFAF7, NECTIN4, NEK8, NELL2, NLRP14, NPIPA9, NQO1, NR1H4, NXPH4, ODAPH, ODR4, OPRL1, OR2AJ1, OR2B6,
OR52N2, OR52N5, OR56A3, OTOP2, PCDHB13, PCDHGA9, PDE6C, PDZD9, PDZRN4, PGBDF, PHF24, POLD4, POLR1H, POTEJ, PPY, PRB3, PRDX6, PRL, PRPF8, PRR4, PRSS41, PTH, PTPN7, RAI14, RANBP3L,
RBMXL1, RPE, RPP25L, RPS6KB2, RSPO3, RUMY3, SACK1C, SCNN1D, SCPPPQ1, SCUBE3, SDSL, SERPINB5, SERTM1, SHCBP1L, SLC17A6, SLC17A8, SLC22A13, SLC25A34, SLC51B, SLC5A7, SLC6A13, SMCP, SP140L, SPAG16, SPATA4,
SPINK1, SPP1, SRGN, ST8SIA4, STARD7, STMN4, SUMO2, SVOP, SYCE3, TAF9, TBX15, TERB1, TEX11, TEX12, TEX35, TEX53, TGOLN2, THSD8, TIMD4, TMEM156, TPT1, TRIM50, TRPM2, TSGA10IP, TSGA13,
TTC16, TTLL7, TUBA4B, TXLNB, UBALD1, UBALD2, VIT, WFDC8, WNT5A, XG, ZBED6, ZNF595
